Perturbed factor: CCNA2 (DataSet_03_034)
Species: Homo sapiens
Database: KnockTF
Method: differential expression after knockdown or knockout of a transcription factor or cofactor; direction is not given

Most changed genes, in the source's order (500):
IFI6 NCKAP5 IGDCC4 RAI14 CRISPLD1 KLHL13 APOD FZD7 ASCL1 NELL2 FOXI1 H2BC6 NFKBIZ LAMB1 TFF3 HSD17B6 AGR3 SKA1 KLK11 BST2 PSENEN ZNF304 SLC16A4 ZIC2 SCIN
IFI27 PRTFDC1 C4orf46 TGFB1I1 PSAT1 NPY5R DONSON HPDL CALCR PRSS16 STT3A TCF19 SMAD7 MAN1A1 SLC16A2 H2BC12 MLLT11 RRAGD TAF1A SPAG1 ACSL1 KLHL15 LINC02901 TMEM268 POLR1G
RAB39B UBE2S SACS SHCBP1 GPR158 SAXO6 ZNF682 PTGR2 ZNF329 DDX55 ARL13B ZNF792 PPM1E ZNF738 MAP4K3 C9orf40 GPAT3 PLEKHA7 MID1IP1 RPS6KC1 TTC7B YEATS4 H2BC9 CHAC2 ELOVL2
ZNF823 MND1 ZNF879 BACE2 CYP1A1 FABP5 ATP6V0A4 ERI1 PM20D2 MORC4 LAMC1 ALG10 ZNF571 OTUD3 POLQ RFXAP TOX2 CCNYL1 PEX12 RRM2 RAD51AP1 FREM2 DUSP5 CDC6 LGALS1
MALAT1 FAIM ZNF189 PGLYRP2 MAP3K21 PAK6 PIGW GPR137C NFXL1 SLC39A7 CCDC146 APPL2 ZNF30 GEMIN5 CXCR4 HES4 CENPK FOXD1 BAX CCNA2 ZNF260 KBTBD6 SLC68A1 LRP8 BCAS1
ANXA3 VSIG10L B3GNT9 NIPSNAP3A ZNF418 CMTM8 ZNF256 RFWD3 PAIP2B CLIC3 SLC16A14 CDC7 GKN2 PLEKHH1 PPID WDR20 BSG RHOBTB1 PGBD5 ADORA2B TRIM16 HPS3 PUS7 SHISA2 HPS5
REEP3 C1orf52 UBP1 ELOVL6 TBCCD1 VLDLR SLC25A43 EGR3 PPP4C PSPH P2RY4 ZBTB24 UAP1L1 GABBR2 MBIP ZNF805 CEP72 PRIM2 JDP2 SHPRH FUT1 OR51I2 SOCS6 CPLX1 PRKAR2B
TAF5 ANKRD33B PSMB8 CDKN2AIP IGSF5 SULF1 SOX11 ABCB10 KATNAL1 HEATR5A BRI3BP NAP1L2 DRAM1 AADAT FBXO17 BTBD3 E2F8 RCN1 ARSF ABHD15 ZNF367 CPNE2 ZNF468 UST KBTBD7
PRDM12 MAP3K14 FOXA1 CENPQ CBLL1 EIF5A PABIR2 PPP1R15B ZBTB16 ZNF45 HAPLN1 ADAM2 SYCE2 TUBB2A CENPE FHOD1 PDZK1 SDK1 MATCAP1 NRTN RAMP3 MANEAL ZNF623 NALF2 HNRNPL
PRMT3 FSIP1 H1-2 STK39 PGCKA1 RAB33B XPOT FGF13 EID2B CPSF2 C2CD2 AQP11 NANP ELAPOR1 DNAJB6 POMZP3 SMAD1 FIRRM DNA2 KIAA1586 ARHGEF6 ARPC4 RIT1 SERPINA3 SP6
HSPA4L SCUBE2 CPOX PPP1R13L HERC2 EML1 EAF1 SIGMAR1 GHR ZNF184 COMMD2 SNORA21 RPAP1 MICALL1 CRY1 CHSY1 PPIB CCDC142 LSM5 PANK1 ENPEP SLC1A4 NTN4 SRD5A1 GYS1
POP1 RNF149 ZNF200 ERLIN2 SMYD4 UPP1 ID1 GBP3 AMD1 NFE2L3 WASF3 TXNIP DBR1 SOX2 LOC257396 NAA50 PCK2 NUBPL TTC9 SET GDAP1 CLDN17 SLC7A11 JSRP1 GORAB
GINS1 PKD2 LPIN2 PIBF1 SRSF6 B4GALT5 NETO2 GMCL1 SHISA9 IKBIP ANKRD13C MCHR2 KIF16B ZNF614 PLLP S100A2 MALT1 ARL5B ZNF266 KLK6 IFI44 ISOC2 GRM4 ANP32E WDR47
PLBD1 LPCAT2 H2AC14 PLEC ENTPD1 SERP1 KLF10 MFSD6 MRPL19 FICD PFAS DISP2 PDE4B SLK KLHL7 MARS2 CLMN CETN1 ATP2C1 ADAMTS14 ARFGAP3 NEMP1 C9orf78 NUDT13 RABAC1
POLR3F ZXDA TSEN2 OTUD6B WASHC4 C5AR1 TMEM170A DCK ATP7B CEP120 GRM6 BRMS1L INPP5E FLVCR1 TMEM38B PIP5KL1 ZNF616 MORC3 TFF1 GPAM UTP15 TEAD3 PHF12 KCNH8 CIMAP1D
NAF1 COXFA4L3 TCHH RBM34 ZNF492 MEX3B SEPTIN4 SETBP1 PRDX5 PSTPIP2 NUP205 MRPS25 GFPT1 AP1S1 CRELD1 ARMCX2 JMY BRD2 ZNF100 LGALS3BP PLS1 MASTL IFRD1 ZNF516 TUBE1
DYNLL2 PPP1R3E H4C8 STC2 L1CAM ACTL6A CCNP EIF2AK4 RBM3 SRRM2 SASH1 CLPTM1 GRM2 MYPOP LHX2 TRMT11 ZNF318 VASN LRRC57 KLHDC3 ANKRD36 PPM1B CHPT1 MACC1 RPPH1
SLC37A3 GNAI2 TMEM65 HSF2 TCF24 ALS2 LY6D RNF112 RAB15 P2RX5 ZNF782 MAP4K2 DCAF17 CASKIN2 TMEM45A SLC35F2 HSPA2 TREML1 CHAC1 NCAPD3 C3orf38 ARHGEF25 PPRC1 FHL2 ARHGEF3
TMEM160 HLA-DMA SLC31A1 H3C8 NKRF CEBPE MAP3K5 LRP2 C1orf174 AGL TCFL5 ZNF850 SYT17 YAP1 CDC42BPB CDC37 NUP160 MAP3K9 GCLM SLC2A10 ALKBH1 NUAK1 RLIG1 TRMT6 TEKTL1
TMEM123 WNT7A RRAS2 MAP7D1 MAGEH1 NCEH1 LOC728819 ZBTB34 MICB H4C11 PSMG1 MAP1S B3GAT1-DT PNRC2 YBX2 PPIL4 SLC22A4 FANCL CS ADCY3 ZNF57 MUC16 KRT33A UCP1 SGO2
